Organism: Homo sapiens
Source: Enrichr library LINCS L1000 Chem Pert
Set type: genes differentially expressed after treatment with a drug or compound
Resource: https://clue.io/

Up-regulated or higher (153):
SEC63, C5, HCN2, FRMPD1, ZNF821, LAMB4, ASIC2, EIF6, AZGP1P1, INTS3, IGHA1, C1QA, DBH, ADCYAP1, RFC5, APOE, DPM2, HTR5A, KIF22, ATG9A, ATRAID, CACNG4, TMEM106C, FZD1, IMPG1,
AMDHD2, COPZ2, ATXN10, CCHCR1, IGKC, ARHGDIA, EHMT1, ASRGL1, TMCC1, TRIO, EMSY, BORCS6, CCL5, DKK3, CEP85, VAV3, SPDL1, ASMT, RAP1GAP, TACC2, COPS3, ASAP2, ATP5F1D, CCR9, CAPZA2,
CDC40, C11orf71, ARHGEF15, TCERG1, CCDC106, BLTP1, HNRNPH2, FDFT1, PDS5A, ATP2B1, ARHGEF3, HEBP1, COL19A1, CYP17A1, EIF2B3, NQO1, ADCK2, STX1A, ERLIN1, HNRNPAB, ENDOU, AKR1B1, CLN8, ASB4, DCAF6,
RBMX, CERS4, OR2B2, SLC14A2, PIP4K2C, ATP6V1E1, F11R, CAPN6, FAM149B1, CEP131, CEBPD, C1orf35, ADH5, CAPG, HEMK1, ATF4, NFATC3, KDM5A, CTF1, FOXF1, CENPS, SMC1A, TIMM22, ATXN2L, CACNG5,
DKC1, CCND1, NOSIP, AIRIM, CCL17, HLF, AP1M2, CNPY2, ADAP2, CDHR1, CNMD, ATP11A, GRAMD1B, ACSBG1, HLTF, MVB12B, ADD3, RNMT, ANKRA2, MICAL1, CCL19, DDIT4, DNAI2, CREB3L1, MLN,
ACSF2, AIMP2, GSTM1, CARMIL1, CLDN7, DTX2, HOXA11, EPOR, AHNAK, SH3BP5, ALG12, EDEM3, ASXL2, PPIL2, CHMP1B, ASMTL, CHST3, ATP6V0C, ESD, GMPPA, RAC2, ARHGAP28, CTBS, CPN2, JPT2,
CA14, ARID5B, CEP72

Down-regulated or lower (60):
ABR, AGBL3, AGGF1, AGPAT3, AGXT, AMPH, ANK1, AP3S2, ARL6IP4, ARSD, BSPRY, CAPRIN2, CCHCR1, CD7, CDH2, COPS8, CPOX, CSNK1A1, CYB5B, CYP2E1, DDB2, DIAPH1, DNAJB1, EFCAB14, FAH,
FAM184A, FASTKD1, FKBP1A, FUT9, GBX1, GUSBP11, IGHM, IKBKE, INF2, ITGA10, JMJD7, KCNQ1, LHX1, NPEPL1, NQO2, NR2E1, NR4A3, PKLR, PLA2G4A, PLSCR2, RACK1, REEP4, RPA1, RPL39L, RREB1,
SHB, SINHCAF, SLC29A1, TPD52L2, ZMYM2, ZSCAN18, ZSCAN2, ZSCAN5A, ZSWIM1, ZWILCH

Gene list: CPC006 NCIH508 6H-phorbol-12-myristate-13-acetate (pma)-10.0
